Organism: Homo sapiens
Source: Harmonizome dataset Tahoe Therapeutics Tahoe 100M Perturbation Atlas
Set type: drug perturbation
Association: gene-drug perturbation associations by differential expression of gene following drug perturbation
Measurement: gene expression by RNA-seq

Increased expression (100):
- AKAP12 (A-kinase anchoring protein 12)
- PLAT (plasminogen activator, tissue type)
- PODXL (podocalyxin like)
- MYH9 (myosin heavy chain 9)
- TRIO (trio Rho guanine nucleotide exchange factor)
- FLNA (filamin A)
- PLEC (plectin)
- HSP90B1 (heat shock protein 90 beta family member 1)
- CALR (calreticulin)
- SEPTIN9 (septin 9)
- EEF2 (eukaryotic translation elongation factor 2)
- COL5A1 (collagen type V alpha 1 chain)
- APP (amyloid beta precursor protein)
- FLNB (filamin B)
- AHNAK2 (AHNAK nucleoprotein 2)
- SPARC (secreted protein acidic and cysteine rich)
- TPM3 (tropomyosin 3)
- ZMYND8 (zinc finger MYND-type containing 8)
- MDM2 (MDM2 proto-oncogene)
- CANX (calnexin)
- SPTBN1 (spectrin beta, non-erythrocytic 1)
- HIPK2 (homeodomain interacting protein kinase 2)
- BHLHE40 (basic helix-loop-helix family member e40)
- HDAC9 (histone deacetylase 9)
- ANXA2 (annexin A2)
- SERPINE1 (serpin family E member 1)
- DST (dystonin)
- ERRFI1 (ERBB receptor feedback inhibitor 1)
- VEGFA (vascular endothelial growth factor A)
- NAV2 (neuron navigator 2)
- FUS (FUS DNA/RNA binding protein)
- P4HA1 (prolyl 4-hydroxylase subunit alpha 1)
- P4HB (prolyl 4-hydroxylase subunit beta)
- IGFN1 (immunoglobulin like and fibronectin type III domain containing 1)
- ANKRD11 (ankyrin repeat domain 11)
- TNIP1 (TNFAIP3 interacting protein 1)
- FSTL1 (follistatin like 1)
- TRAM2 (translocation associated membrane protein 2)
- FNDC3B (fibronectin type III domain containing 3B)
- NFE2L1 (NFE2 like bZIP transcription factor 1)
- PALM2AKAP2 (PALM2 and AKAP2 fusion)
- KLF6 (KLF transcription factor 6)
- KCNMA1 (potassium calcium-activated channel subfamily M alpha 1)
- MSN (moesin)
- MPRIP (myosin phosphatase Rho interacting protein)
- NDRG1 (N-myc downstream regulated 1)
- SUPT6H (SPT6 homolog, histone chaperone and transcription elongation factor)
- PDIA3 (protein disulfide isomerase family A member 3)
- BCL2L1 (BCL2 like 1)
- LOXL2 (lysyl oxidase like 2)
- POLR2A (RNA polymerase II subunit A)
- HUWE1 (HECT, UBA and WWE domain containing E3 ubiquitin protein ligase 1)
- CSNK1A1 (casein kinase 1 alpha 1)
- ARHGEF10 (Rho guanine nucleotide exchange factor 10)
- LAMC1 (laminin subunit gamma 1)
- NCOR2 (nuclear receptor corepressor 2)
- HNRNPA2B1 (heterogeneous nuclear ribonucleoprotein A2/B1)
- SPTAN1 (spectrin alpha, non-erythrocytic 1)
- TANC2 (tetratricopeptide repeat, ankyrin repeat and coiled-coil containing 2)
- CEP250 (centrosomal protein 250)
- SLFN5 (schlafen family member 5)
- UAP1 (UDP-N-acetylglucosamine pyrophosphorylase 1)
- MINK1 (misshapen like kinase 1)
- LOC112694756 (uncharaterized LOC112694756)
- AHNAK (AHNAK nucleoprotein)
- NUMA1 (nuclear mitotic apparatus protein 1)
- PABPC1 (poly(A) binding protein cytoplasmic 1)
- PPP1R15A (protein phosphatase 1 regulatory subunit 15A)
- SFTPA2 (surfactant protein A2)
- OGA (O-GlcNAcase)
- SET (SET nuclear proto-oncogene)
- SF3B1 (splicing factor 3b subunit 1)
- HSP90AB1 (heat shock protein 90 alpha family class B member 1)
- RAB11FIP3 (RAB11 family interacting protein 3)
- SRRM2 (serine/arginine repetitive matrix 2)
- SQSTM1 (sequestosome 1)
- MACF1 (microtubule actin crosslinking factor 1)
- ITGA3 (integrin subunit alpha 3)
- HNRNPA1 (heterogeneous nuclear ribonucleoprotein A1)
- BACE2 (beta-secretase 2)
- HNRNPH1 (heterogeneous nuclear ribonucleoprotein H1)
- CRIM1 (cysteine rich transmembrane BMP regulator 1)
- TLE4 (TLE family member 4, transcriptional corepressor)
- TPM4 (tropomyosin 4)
- COPA (coat protein complex I subunit alpha)
- BNIP3L (BCL2 interacting protein 3 like)
- IQGAP1 (IQ motif containing GTPase activating protein 1)
- MTR (5-methyltetrahydrofolate-homocysteine methyltransferase)
- DBN1 (drebrin 1)
- TMSB4X (thymosin beta 4 X-linked)
- DSPP (dentin sialophosphoprotein)
- LENG8 (leukocyte receptor cluster member 8)
- ZMAT3 (zinc finger matrin-type 3)
- HIP1 (huntingtin interacting protein 1)
- HNRNPU (heterogeneous nuclear ribonucleoprotein U)
- FAM13A (family with sequence similarity 13 member A)
- RUNX1 (RUNX family transcription factor 1)
- ABTB2 (ankyrin repeat and BTB domain containing 2)
- DPYSL2 (dihydropyrimidinase like 2)
- MKI67 (marker of proliferation Ki-67)

Decreased expression (100):
IGFBP3, VIM, TMSB10, ADAMTS6, KCNQ5, ABI3BP, SEMA5A, DLG1, PBX3, COL8A1, SLC39A11, CCND1, RSAD2, ZC3HAV1, GAPDH, SUCNR1, IFIT2, SAMD9, AUTS2, IFIT3, MT2A, MARCKS, LOX, RIGI, POTEF,
SLC5A3, CDC42EP3, MYADM, FN1, CSTB, MEIS2, IFITM1, SCD, DIRAS3, MRPS6, PHLDA1, RPS6KC1, IFITM3, FLT1, COL1A2, TPM1, IRF2BP2, MSI2, PRSS23, TOX, SORBS2, CDH13, S100A6, SLC8A1, CACNA2D3,
IL7R, HSPA5, EGFR, DKK1, DDX60, BSG, FBXL7, ISG15, MAP1B, MAPKAP1, JAZF1, PDE10A, FNDC3A, ZEB1, BRIP1, RBM25, WARS1, MX2, IFI44, OASL, IFIH1, TNS3, RPL35A, TM4SF1, FGF13,
HS3ST3A1, FTL, S100A11, ALCAM, SP3, CALM1, SLCO1B3-SLCO1B7, ULK1, FRMD4A, FBN1, ENO2, CYTH3, TAGLN2, GLIS3, MED13L, PLCB4, INSIG1, RPLP2, SLC38A1, ANKUB1, SAMD9L, PLAUR, DHRSX, MT1X, TAPBP

Gene list: Triamcinolone_A-172
Triamcinolone perturbation in A-172 cell line (Tahoe Therapeutics)
